MBX-2982
Homo sapiens, Harmonizome dataset DeepCoverMOA Drug Mechanisms of Action

Link: https://pubchem.ncbi.nlm.nih.gov/compound/25025505
Set type: drug perturbation
Association: gene-small molecule associations by differential expression of gene following small molecule perturbation
Measurement: protein expression by mass spectrometry

High expression (99):
- ARHGAP44 (Rho GTPase activating protein 44)
- TRIB3 (tribbles pseudokinase 3)
- NRP1 (neuropilin 1)
- UPP1 (uridine phosphorylase 1)
- NIBAN1 (niban apoptosis regulator 1)
- KMT2B (lysine methyltransferase 2B)
- SLFN5 (schlafen family member 5)
- RNF170 (ring finger protein 170)
- RBCK1 (RANBP2-type and C3HC4-type zinc finger containing 1)
- NPHP3 (nephrocystin 3)
- SESN2 (sestrin 2)
- GTPBP2 (GTP binding protein 2)
- ZNF555 (zinc finger protein 555)
- SERPINB8 (serpin family B member 8)
- TNFRSF6B (TNF receptor superfamily member 6b)
- NR1D2 (nuclear receptor subfamily 1 group D member 2)
- ZNF280B (zinc finger protein 280B)
- SERPINE1 (serpin family E member 1)
- IFRD1 (interferon related developmental regulator 1)
- CCDC158 (coiled-coil domain containing 158)
- CLGN (calmegin)
- JUN (Jun proto-oncogene, AP-1 transcription factor subunit)
- PCK2 (phosphoenolpyruvate carboxykinase 2, mitochondrial)
- ARHGEF2 (Rho/Rac guanine nucleotide exchange factor 2)
- COL14A1 (collagen type XIV alpha 1 chain)
- SEMA3B (semaphorin 3B)
- FAM110C (family with sequence similarity 110 member C)
- DUSP5 (dual specificity phosphatase 5)
- PLAUR (plasminogen activator, urokinase receptor)
- ACVR2A (activin A receptor type 2A)
- STC2 (stanniocalcin 2)
- ABCC3 (ATP binding cassette subfamily C member 3)
- ONECUT2 (one cut homeobox 2)
- PLEKHG1 (pleckstrin homology and RhoGEF domain containing G1)
- RYK (receptor like tyrosine kinase)
- XBP1 (X-box binding protein 1)
- ALAS1 (5'-aminolevulinate synthase 1)
- LAMC2 (laminin subunit gamma 2)
- PLAU (plasminogen activator, urokinase)
- CEBPB (CCAAT enhancer binding protein beta)
- SLC7A11 (solute carrier family 7 member 11)
- SIPA1L2 (signal induced proliferation associated 1 like 2)
- CR2 (complement C3d receptor 2)
- MICAL2 (microtubule associated monooxygenase, calponin and LIM domain containing 2)
- SLC1A4 (solute carrier family 1 member 4)
- SPTA1 (spectrin alpha, erythrocytic 1)
- MAP1B (microtubule associated protein 1B)
- SLC7A1 (solute carrier family 7 member 1)
- BCL2L12 (BCL2 like 12)
- ZNF175 (zinc finger protein 175)
- SYNE3 (spectrin repeat containing nuclear envelope family member 3)
- H2AC18 (H2A clustered histone 18)
- GDF15 (growth differentiation factor 15)
- CD55 (CD55 molecule (Cromer blood group))
- KDELR2 (KDEL endoplasmic reticulum protein retention receptor 2)
- ATF3 (activating transcription factor 3)
- GPT2 (glutamic--pyruvic transaminase 2)
- COQ2 (coenzyme Q2, polyprenyltransferase)
- JDP2 (Jun dimerization protein 2)
- NDUFA11 (NADH:ubiquinone oxidoreductase subunit A11)
- PCTP (phosphatidylcholine transfer protein)
- TRIM16 (tripartite motif containing 16)
- GLRX2 (glutaredoxin 2)
- ADIRF (adipogenesis regulatory factor)
- FAM107B (family with sequence similarity 107 member B)
- THSD4 (thrombospondin type 1 domain containing 4)
- KIAA1191 (KIAA1191)
- DTNB (dystrobrevin beta)
- H1-0 (H1.0 linker histone)
- SLC7A5 (solute carrier family 7 member 5)
- EREG (epiregulin)
- F3 (coagulation factor III, tissue factor)
- SLC38A1 (solute carrier family 38 member 1)
- KLK6 (kallikrein related peptidase 6)
- RIOK3 (RIO kinase 3)
- FOSL1 (FOS like 1, AP-1 transcription factor subunit)
- PYGB (glycogen phosphorylase B)
- SUPT3H (SPT3 homolog, SAGA and STAGA complex component)
- LAMB3 (laminin subunit beta 3)
- POTEE (POTE ankyrin domain family member E)
- SLC35F6 (solute carrier family 35 member F6)
- ZSWIM9 (zinc finger SWIM-type containing 9)
- NT5E (5'-nucleotidase ecto)
- GANC (glucosidase alpha, neutral C)
- ANAPC11 (anaphase promoting complex subunit 11)
- METTL25 (methyltransferase like 25)
- CEP85 (centrosomal protein 85)
- MACIR (macrophage immunometabolism regulator)
- MOCOS (molybdenum cofactor sulfurase)
- RNF167 (ring finger protein 167)
- PPP1R15A (protein phosphatase 1 regulatory subunit 15A)
- TMEM41B (transmembrane protein 41B)
- PAQR7 (progestin and adipoQ receptor family member 7)
- SLC3A2 (solute carrier family 3 member 2)
- SPRY4 (sprouty RTK signaling antagonist 4)
- AREG (amphiregulin)
- DNAL4 (dynein axonemal light chain 4)
- FUT1 (fucosyltransferase 1 (H blood group))
- DMTF1 (cyclin D binding myb like transcription factor 1)

Low expression (100):
- MAP3K11 (mitogen-activated protein kinase kinase kinase 11)
- CYP1A1 (cytochrome P450 family 1 subfamily A member 1)
- SAMTOR (S-adenosylmethionine sensor upstream of mTORC1)
- PCSK9 (proprotein convertase subtilisin/kexin type 9)
- IPMK (inositol polyphosphate multikinase)
- ZRANB1 (zinc finger RANBP2-type containing 1)
- CACNB3 (calcium voltage-gated channel auxiliary subunit beta 3)
- PCLAF (PCNA clamp associated factor)
- MNT (MAX network transcriptional repressor)
- ANKEF1 (ankyrin repeat and EF-hand domain containing 1)
- AGAP2 (ArfGAP with GTPase domain, ankyrin repeat and PH domain 2)
- PRAME (PRAME nuclear receptor transcriptional regulator)
- NES (nestin)
- TRIB1 (tribbles pseudokinase 1)
- KRIT1 (KRIT1 ankyrin repeat containing)
- PRXL2C (peroxiredoxin like 2C)
- PITX2 (paired like homeodomain 2)
- RNF145 (ring finger protein 145)
- LIME1 (Lck interacting transmembrane adaptor 1)
- SYTL2 (synaptotagmin like 2)
- CCNF (cyclin F)
- PSRC1 (proline and serine rich coiled-coil 1)
- CEP55 (centrosomal protein 55)
- MTFR2 (mitochondrial fission regulator 2)
- GMNN (geminin DNA replication inhibitor)
- FOXM1 (forkhead box M1)
- KCTD17 (potassium channel tetramerization domain containing 17)
- NOVA1 (NOVA alternative splicing regulator 1)
- CSTPP1 (centriolar satellite-associated tubulin polyglutamylase complex regulator 1)
- ZNF428 (zinc finger protein 428)
- SEC14L1 (SEC14 like lipid binding 1)
- UBL3 (ubiquitin like 3)
- TBC1D22B (TBC1 domain family member 22B)
- TCHP (trichoplein keratin filament binding)
- CCDC170 (coiled-coil domain containing 170)
- LZTS1 (leucine zipper tumor suppressor 1)
- BMP4 (bone morphogenetic protein 4)
- FBXW5 (F-box and WD repeat domain containing 5)
- CCNB1 (cyclin B1)
- TGFBR3 (transforming growth factor beta receptor 3)
- PTTG1 (PTTG1 regulator of sister chromatid separation, securin)
- DLD (dihydrolipoamide dehydrogenase)
- PRR11 (proline rich 11)
- EGFL7 (EGF like domain multiple 7)
- PCMTD1 (protein-L-isoaspartate (D-aspartate) O-methyltransferase domain containing 1)
- TYMS (thymidylate synthetase)
- ZNF367 (zinc finger protein 367)
- MRFAP1 (Morf4 family associated protein 1)
- TK1 (thymidine kinase 1)
- CKS2 (CDC28 protein kinase regulatory subunit 2)
- FAM111B (FAM111 trypsin like peptidase B)
- AXIN2 (axin 2)
- TTPA (alpha tocopherol transfer protein)
- ICOSLG (inducible T cell costimulator ligand)
- BMPR1A (bone morphogenetic protein receptor type 1A)
- MGAT4B (alpha-1,3-mannosyl-glycoprotein 4-beta-N-acetylglucosaminyltransferase B)
- RASSF2 (Ras association domain family member 2)
- ODC1 (ornithine decarboxylase 1)
- HPCAL4 (hippocalcin like 4)
- SLC2A13 (solute carrier family 2 member 13)
- DLGAP5 (DLG associated protein 5)
- SLC1A3 (solute carrier family 1 member 3)
- FOXO1 (forkhead box O1)
- KANK3 (KN motif and ankyrin repeat domains 3)
- AKT1S1 (AKT1 substrate 1)
- FBXW8 (F-box and WD repeat domain containing 8)
- POLE4 (DNA polymerase epsilon 4, accessory subunit)
- TRAF5 (TNF receptor associated factor 5)
- RAD54B (RAD54 homolog B)
- TBX3 (T-box transcription factor 3)
- PARPBP (PARP1 binding protein)
- LTBP1 (latent transforming growth factor beta binding protein 1)
- RAD51AP1 (RAD51 associated protein 1)
- CCNB2 (cyclin B2)
- RPUSD1 (RNA pseudouridine synthase domain containing 1)
- CDK6 (cyclin dependent kinase 6)
- GLUL (glutamate-ammonia ligase)
- EHF (ETS homologous factor)
- CLSPN (claspin)
- MEGF8 (multiple EGF like domains 8)
- HOXA9 (homeobox A9)
- TNS1 (tensin 1)
- CCN3 (cellular communication network factor 3)
- KCTD5 (potassium channel tetramerization domain containing 5)
- DOCK4 (dedicator of cytokinesis 4)
- TTK (TTK protein kinase)
- BAIAP2 (BAR/IMD domain containing adaptor protein 2)
- CYP24A1 (cytochrome P450 family 24 subfamily A member 1)
- KPNA2 (karyopherin subunit alpha 2)
- ARID3A (AT-rich interaction domain 3A)
- PSMB10 (proteasome 20S subunit beta 10)
- ZNF296 (zinc finger protein 296)
- IL10RB (interleukin 10 receptor subunit beta)
- SCARA3 (scavenger receptor class A member 3)
- S100A2 (S100 calcium binding protein A2)
- KIF20A (kinesin family member 20A)
- CENPM (centromere protein M)
- DTL (denticleless E3 ubiquitin protein ligase adapter)
- CLNS1A (chloride nucleotide-sensitive channel 1A)
- BLTP1 (bridge-like lipid transfer protein family member 1)
